Organism: Mus musculus
Source: Enrichr library Disease Perturbations from GEO
Set type: genes differentially expressed in disease samples or models against controls
Resource: http://www.ncbi.nlm.nih.gov/geo/

Up-regulated or higher (332):
Tnnt2, H2-D1, F13a1, GM19831, Msn, Atp8b1, Antxr2, Eppk1, Tgm2, S100a16, Heg1, Gbp6, Tcaf2, C77673, Zfp36, Lyz2, Hey2, Tmem184b, C1qc, Trf, C4b, Med9os, Gbp10, Tex55, Npvf,
GM19550, A2m, Steap1, Serping1, Btc, C1ra, Plscr2, Dbi, AW112010, Krt1, Rhoc, Oas1b, Cxcl13, Pcolce, Cp, Mmp12, Cxcl16, Cd44, Gadd45b, Fxyd1, Ptprn, BC064078, Ddx51, Irf9, Hkdc1,
Tph2, Slc14a1, Itga6, Trim30a, Csf1r, Ly86, Hsd17b2, Rnf135, Fam227a, Gbp2, Sprr1a, Stbd1, D4Ertd103e, Col18a1, Capn2, Cfh, Adamtsl3, Egr2, Cd24a, Nudt6, Junb, Parp9, Hbb-b1, Itga7, Cela1,
Serpinb9, Fn1, Nr1h4, Gpx3, Gm14632, Gsta1, AI429363, Fcgr3, Fyb1, Oasl2, Aldh1l1, Ccn1, Fkbp9, Agtpbp1, Gal, LOC100503923, Utp14b, Laptm5, Cd68, 2900024J01Rik, Arf5, Avil, Fstl3, C1rb, Actl10,
Ninj2, Id1, H19, Serpina3n, Tgif1, Sec22c, Sparc, B2m, Ccl2, Colec10, Trp53i11, Serpine1, Steap4, Cfi, Ctss, Irf1, Ecel1, Mbl2, Ifit1, Fbln1, Gm13889, P2ry13, Ctsh, Aqp5, Kcnt2,
Kdr, Spidr, Lgals3bp, Tlr3, Jun, Rhoj, Cd53, Sox30, Slc46a1, H2-Q7, Nanog, Vim, Zc3hav1, Adamts1, Fcer1g, Mlf1, Gldc, Pdpn, C5ar1, 1700036A12Rik, Cd34, Plekho1, 5830427D02RIK, Rab20, Pon1,
Csrnp1, F3, Pdlim4, Nod1, 4933429O19Rik, Il21, Cyp2j9, Ctla2a, Atf3, Bub1b, Rras, Tmem176a, Cebpd, Hexb, Cntf, Mcub, Dlx2, 4930480K15Rik, 4930456L15Rik, B930096F20RIK, Pde3b, Atf5, Chi3l1, C78704, Rtkn2,
Cdkn1a, Tmem176b, Cdkn2b, Srxn1, Crh, Lad1, Skap2, Adcyap1, Ifitm1, AI467606, Cyb5r2, Ddr2, Stat3, Scara3, Rnase4, Ifi202b, Casp1, Fcgr4, Osmr, 1110008E08Rik, Tgfbi, H2-Q6, Aif1, Gfap, Optc,
Qrfpr, Hebp1, Svopl, Anxa1, Gna14, Gulo, Glipr2, Pmvk, Plat, Clec4a2, Galnt12, AI428301, Lcn2, Cd52, Lyn, Csf2rb2, Pcolce2, Egr3, Bag3, Ptprc, H2-K1, Gpx8, Rnf144b, Gatm, Socs3,
Baz1a, Lgals3, Psma8, Zcchc12, Gm38403, Plce1, Ccl12, Gm4787, Bambi, C3, Gnb3, Abi3, Ikzf1, Sox11, C76533, Dlx3, Mpeg1, S100a13, Clic1, Mgp, Crym, Fosb, Stmn4, Adgrg6, Cebpa,
Lcp1, Abcc3, Zfyve28, Tlr9, Myb, Mcam, Zfp36l1, Pbxip1, Ctsc, Ch25h, AU020206, Erdr1x, Tpm4, Clec2d, Edn2, Wfdc17, Slit3, Chac1, Icam1, Matn2, Nupr1, Panct2, H2-T23, Irgm2, Ltbp2,
Zcchc24, Mrc1, Fxyd5, Tmem71, Glycam1, Mfap4, 9130230N09Rik, Pim1, C1qb, Etnppl, 4933405D12Rik, Nlrc5, Vgf, Pcdhb22, Synpo, Cxcl1, Cxcr4, Insl3, Ahr, Bmp2, Mt2, 9330175E14Rik, Gsdmd, Irgm1, Ifi27l2a,
Garnl3, Dll1, Fxyd6, Lyz1, Klhl29, 8430426J06Rik, Med12, Cd9, 2900064B18Rik, Vcam1, Pros1, Grb7, Tyrobp, Aox1, Stat1, C1qa, Tnfrsf12a, Ly6a, 5031426D15Rik, Lrrc2, Rsad2, Ifitm3, S100a6, Col1a2, LOC101056236,
Ifitm2, E330020D12Rik, Clu, Fos, Akr1c14, Hba-a2, Apoc1

Down-regulated or lower (266):
Lmo3, Rprm, Cpeb1os1, Gm16055, Calml4, E130002L11Rik, A330106F07Rik, A530064N14Rik, 2700099C18Rik, Kif1a, B430105A11Rik, Agtr2, 4930553P18Rik, 9130024F11Rik, Rgs13, Calb2, Slc5a6, H2bc23, Ralgapa2, 9030218A15Rik, 4933438K21Rik, Cpne9, 4833417C18Rik, Ift70a2, Sh2d4a,
B830012L14Rik, B930054O08, Isl2, Fxyd7, Ddit4l, 1110035E04Rik, Rbpms, 9330169B04Rik, Hcls1, Dubr, Prrg3, Nuf2, Lypd6b, AI844685, Slitrk5, Trarg1, Thy1, GM7844, Nefm, 9330121K16Rik, AU014973, Tfrc, 9030601B04Rik, Naalad2, AI645535,
Gata3, D14Ertd574e, Sh3bgrl2, 1110032F04Rik, AI464196, Tmem229a, Slc35f1, Fras1, Pgr, A330068G13Rik, Chrnb3, 4930563E18Rik, 4933430I17Rik, 2310076G05Rik, Ccdc51, Gpnmb, Mad2l1, Fgf12, Gas2, A930023M06Rik, Cd200r4, Pcsk2, 6330525I24Rik, Hspb9, Drc5,
D9Ertd306e, Rab9b, Gm16794, GM7659, B830004H01Rik, Rasgrp3, 5730526G10Rik, Cbln1os, Galntl6, Klkb1, Chrna6, Ano3, AA408213, 9430081G06Rik, Srgap1, Rab26os, Pvalb, D1Ertd83e, Chrna5, Scrt1, Npy2r, Gm7854, GM7111, Cryba1, Cntn5,
Enkur, 1700012D01Rik, Psg28, Unc45b, Kank4, Fbxo16, Ddn, Arg1, Nefh, Gjb2, Cldn10, 6720468P15Rik, AF067063, B330016D10Rik, Rfesd, Panx2, LOC100505208, Neb, Scn1a, Gm4415, Tbr1, BC065403, Dennd2c, Col13a1, Hao1,
Tmem269, Clstn2, A930012M21Rik, Col8a2, Gabrg3, 4930465K10Rik, Stk32a, A830080L01Rik, C76798, Cpne4, Cntn6, Cplx1, Scn4b, Armcx5, Gm10010, Gm17396, Vsnl1, Gm19521, 2900075N08Rik, Pou4f1, D5Ertd525e, Gm13483, Prph2, 2600014E21Rik, 8030498B09Rik,
Sptssb, Asb14, Cct6b, Necab2, Prr16, E430014B02Rik, Csrp3, Fkbp1b, Lefty2, Tbx20, Exoc3l2, 4832441B07Rik, 1700023H06Rik, Chd3, B130021B11Rik, C79468, 9330184L24Rik, A730056A06Rik, Hacd4, Pagr1a, Esrp1, Rgs4, 2010315B03Rik, C86942, Ppp1r3g,
B230369F24Rik, Trim75, Gm3916, Gm10501, Tppp3, Col4a3, Phldb2, Ttr, Sncg, Satb2, Ar, Sned1, Or2bd2, Caln1, Pcdh11x, Gm12371, Tfr2, Lancl3, Grin3a, Gm1976, Kctd16, Tmem163, 1700001G17Rik, Gm20735, Cfap90,
Gpr101, AI451458, Emb, 2510016G02RIK, A730089K16Rik, Nell2, Gm2136, Adhfe1, Rbpms2, Ect2, 4930483O08Rik, Nefl, Ccdc68, Lynx1, Rab39a, Far2, 4833441D16Rik, 4833418N02Rik, 4932441J04Rik, C78441, C030014L02, Ube4bos1, 2900035I09Rik, Gm5112, 2310057B04Rik,
Cabs1, BC048546, 4931408D14Rik, Isoc2b, Agtr1a, AA407175, Cdk14, Irx2, Fbxo43, Dleu7, Gm10461, Chml, Nrn1, Nrg1, E430022K19Rik, Mllt3, Bnc1, Mid1, Gp1ba, Gm10785, BC030500, Spata4, Ctxn3, D2Ertd63e, Lgi1,
9130009I01Rik, Gm11627, 1200003I10Rik, Fam177a, Gm13446, Elavl2, Cdh1, Kcnd2, Kcnip4, Pou4f2, AU022245, Brca2, Tceanc2, Ammecr1, Shisal2b, Tex12

Set: glaucoma associated with systemic syndromes DOID-1686 mouse GSE26299 sample 490
Study: GSE26299
